Organism: Homo sapiens
Source: CM4AI KOLF21J CRISPRi Gene Perturbation Atlas, Harmonizome

Up-regulated genes (250):
CXCL16 CPEB2 MYO1A SPATA22 APPL1 FIG4 WDTC1 PRR15L KRABD1 TCP11 CBX3 TBC1D28 C8orf90 GPR22 DMRTB1 TFF2 PLCL1 MBOAT4 CYP26B1 EIF4B KCNK3 CST11 OASL PRXL2A CNTF
CBR1 ZEB2 ZNF575 CHST5 LPAR5 CEACAM6 GABRG3 DGKD CAGE1 FAM89A FZD1 CCR3 NCAN HCRTR2 DAPL1 TAS2R41 UBC NOL7 ADRA1B SLC41A3 GNS LRRN4 NXPE2 SPINK6 C8orf74
HDGFL1 GAD2 STEAP3 CFAP65 MARK3 ZCCHC17 CDK16 LTB4R2 ZBED6 GCSAM TSTD1 ZBTB34 TRIM72 DYNC2I2 ACTL10 NBPF15 AREG R3HDML ADCK2 CCAR1 KCNF1 RD3 FAM221B AKAP4 PGLYRP2
SLC9A9 TRADD OC90 CNTNAP4 ATP6V1D REELD1 ESYT2 GPR12 LPO PTCRA LMBR1L MEOX1 ZP2 VKORC1 CTSS ZMYND10 SLC6A3 AVPR1A NSUN6 SLC5A7 TEX35 EXOC1 EMX2 SPINK9 ACBD5
ITGB7 SLC6A2 UBQLNL GDF3 TEX36 KTI12 OR5B3 WFIKKN2 SMURF1 OOSP3 HMGCLL1 TBC1D3I SPMIP10 OTP RNF34 MICALL2 HSF4 ACCSL ADGRE1 TYW3 VXN GOLGA8N TNRC6C TNFRSF9 ZACN
C1orf105 INSYN1 UCK1 SLC36A3 PLAAT4 AMN MAU2 TMEM250 CRIM1 CFHR5 TRIM69 HTR3C CFAP119 MEIS1 CD80 COL11A2 OR13A1 CSF1R RBM15B ZSCAN4 CYP27B1 MATK LYPD5 GNG8 GABRA1
SPINK13 TSPAN11 ERVV-2 PRSS33 GLUD2 TXNDC15 PDP1 ZNF467 CIDEA INSM1 ZNF556 MAGED4B STX11 LOC124903372 STUM SLC6A13 IMPG2 ADAD2 PNPLA1 GLIPR1L2 RSPH4A C1orf87 LRRC3 GNG5 ZAN
FHL5 RGPD4 ACR NPPA HAPLN2 RANBP3L DDI1 C7orf57 GEMIN5 CRX DUXB SNRNP70 RPA4 CEACAM8 CLCF1 TENT5C KCND3 NXNL1 NR0B1 ANGPTL4 ENTPD3 ADAM2 GOLGA8S ZNF436 OR6C68
UTS2 ACTR5 GPD1 RAB7B ITPK1 H2BK1 CDX2 RNF227 SLC25A27 SPNS3 WNT9B APOC2 ETV7 PCDHB10 SCIN BRINP3 CFAP45 PRRT4 SRGN RFFL LCT TAS2R19 CALR3 CDK5R2 PAPOLB
SLC22A9 RIC8B LOC730098 SERPINB8 OSR2 BTBD3 TCTN3 H3-5 PRELP PADI4 PQBP1 ABCA13 TF METAP2 TMEM100 MLN SPA17 TFAP2A CCL27 MR1 GATA1 SLC2A5 WFDC11 TEX261 ICMT

Silenced gene: GNA13
